SP3 DEFICIENCY MOUSE GSE9124 CREEDSID GENE 637 UP
Mus musculus (genes given as human orthologs), ChEA3 benchmark signatures

Content: genes that go up after a single transcription factor is knocked out, knocked down or overexpressed (GEO study)

Genes (168):
ACKR3, ACTC1, ACTG1, ACTR3, ADCY7, ALDOA, ALKBH5, AMBP, AMPD2, AP3S1, APLNR, ARPC2, ASNS, ATP6V0C, B2M, BASP1, BMS1, BNIP3, CDKN1C, CFDP1, CIAO2B, CNIH1, CNN3, COL3A1, COL5A2,
COX5A, COX6A1, COX6B2, CTH, DDIT4, DDX1, DDX17, DENND5A, EEF1A1, EEF1B2, EEF2, EID1, EIF1, EIF3C, EIF3F, EIF3G, EMILIN2, EP300, ERO1A, F2R, FAU, FN1, FTH1, GAPDH, GAR1,
GARS1, GDF10, GDI2, H19, HECTD1, HK2, HNRNPA0, HSP90AB1, IFI27, IFI35, IFIH1, IGFBP1, IL5, ISG15, ITGA4, ITIH3, ITM2A, KDM3A, LARS1, LDHA, MEG3, MEST, MIF, MORF4L1, MPO,
MRPL23, MRPL24, MT2A, MTHFD2, MYH10, MYL12A, MYL9, NARS1, NDUFA1, NDUFA2, NDUFV3, NR1I3, OAZ1, PABPC1, PACSIN2, PARP9, PEBP1, PFN1, PGAM1, PGK1, PIGQ, PKM, PLAGL1, PNLIPRP2, PPP1CA,
PPP2R1A, PSENEN, RBM45, RBM7, RFESD, RNF141, RNF213, RPGRIP1, RPL10, RPL10A, RPL12, RPL13, RPL13A, RPL14, RPL17, RPL23, RPL27A, RPL28, RPL3, RPL32, RPL35A, RPL36AL, RPL37A, RPL38, RPL6,
RPL7, RPLP1, RPLP2, RPS11, RPS12, RPS13, RPS17, RPS19, RPS23, RPS24, RPS26, RPS28, RPS29, RPS8, RPS9, RRS1, SELENOW, SERPINF1, SHMT2, SLC2A3, SLC3A2, SLC7A1, SNHG6, SNHG8, SNX17,
SULF2, SYCE2, TCFL5, TCP1, THBS1, TMEM131, TOP1, TPI1, TPT1, TRMT112, UBA52, UBC, UBE2V1, UQCRC1, VIM, VTN, YBX1, YBX3
